PKN1
Homo sapiens, Harmonizome dataset LINCS L1000 CMAP CRISPR Knockout Consensus Signatures

protein kinase N1. The protein encoded by this gene belongs to the protein kinase C superfamily. This kinase is activated by Rho family of small G proteins and may mediate the Rho-dependent signaling pathway. This kinase can be activated by phospholipids and by limited proteolysis. The 3-phosphoinositide dependent protein kinase-1 (PDPK1/PDK1) is reported to phosphorylate this kinase, which may mediate insulin signals to the actin cytoskeleton. The proteolytic activation of this kinase by caspase-3 or related proteases during apoptosis suggests its role in signal transduction related to apoptosis. Alternatively spliced transcript variants encoding distinct isoforms have been observed. [provided by RefSeq, Jul 2008] (NCBI Entrez Gene Database, 5585)

Link: https://ncbi.nlm.nih.gov/gene/5585
Set type: gene perturbation
Association: gene-gene associations by differential expression of gene A following perturbation of gene B
Measurement: gene expression by L1000 assay

Increased expression (250):
TACSTD2, MEF2C, MTUS1, PPL, CXCL12, ALCAM, HACD1, TRIM22, AKR1C2, DDR2, PODXL, KIF14, EXT1, AKR1C1, ST6GALNAC2, RFTN1, DMD, LMO2, CXCL9, CD200, TIMP3, CLDN10, KRT15, OSBPL9, CHEK1,
IRAK3, CLU, SNX7, BCAT1, ARHGAP32, DCLK1, PAWR, BAG3, DIO2, PLK2, NAV2, MUC5B, HHEX, ALDH1A1, FLI1, RBM47, KRT7, OXTR, POSTN, NCK1, CAB39, SLC25A13, NSDHL, CITED2, SLCO3A1,
HK2, TNS3, FOXN3, ACAD8, S100A8, POU2AF1, SC5D, GNAS, PCNA, SYNJ2, OLFML2B, ELF1, KRCC1, FABP4, DRAM1, CCL19, LY75, CXCL13, GGH, TARBP1, ATP5MG, LDOC1, RRAGD, PTGES, COL15A1,
DHCR24, WFDC2, CDS2, ARHGDIB, CCNA2, SLPI, TCF4, KIF20A, TXN, DNAJA3, ELANE, S100A2, MALL, TFPI, COL8A1, ACKR1, MARCHF7, CRISP3, ERLIN1, STAT1, STATH, SLC35E3, SPINK5, SLC31A2, DPP8,
HNMT, OLFM1, CEP55, SPIN1, KIF11, HSPH1, IARS2, L1CAM, COMT, ERG, TXNDC9, FRS2, DCPH1, HSPA6, CYTL1, TMEM243, CMAHP, ZNF281, FBXW7, ATP6V1A, CD44, CDH13, CSF2RB, IGFBP4, SLC25A46,
IL13RA1, IL18, PXDN, RBPMS, THBS2, ALDH2, HLA-DQA1, CCDC92, FAM193A, SMC2, SLC2A5, TYMS, MAP3K7CL, SHCBP1, MYOT, TLR4, ACTN4, BDNF, SERPINB3, APOBEC3B, CDH2, TSPAN8, YME1L1, NCF4, XPO7,
ELK3, MOB4, CSNK1E, SNAPC1, RPL39L, DNAJB6, ZBTB16, SLC7A11, TEX10, TSPYL4, MPZL2, ZNF185, BUB1, FAM120A, H2BC5, KTN1, ACTA1, TAGLN, IMPA2, NNT, FUCA1, CAMK2G, HNRNPD, VEGFC, TRAPPC8,
SLC43A3, PGD, DEPTOR, CEACAM6, S100A7, PTTG1IP, LIG4, RGS13, SOX11, CHORDC1, CLCA4, ARHGAP12, E2F8, AMOTL2, ABHD17B, CLSTN2, CKM, HMGN1, MYL2, KCTD9, RMND1, UQCRFS1, CP, CX3CL1, TRIM16,
MED6, DOCK2, PABPC3, SLC6A14, ECHDC1, LUM, SAMD4A, LGALS13, PSCA, ANXA3, RXYLT1, HDGFL3, FGD6, NRN1, NEFM, BCAR3, DHDDS, GTSE1, LMO3, PRR4, G6PD, PLIN3, CTSH, CCN3, RCHY1,
ZNF804A, PSMD6, SERPING1, MT1H, KIF18A, HSPD1, EIF1AY, PAH, BAX, DHCR7, ITSN2, UBE2G1, MBNL1, ANKRD10, MFAP5, LIMCH1, IL1R2, KYNU, AFF1, HYOU1, ARL5A, EPHA2, CADM1, CSRP3, CHRNB1

Decreased expression (248):
GPM6B, LGALS1, XIC, FIS1, AKAP12, SPON2, SLC4A4, GRB7, CD83, RGCC, REG1A, PTN, VEGFA, RHOC, ALDH1A3, ADIRF, SLC6A8, RNF144A, SERPINB6, GMPR, TUBB6, KLRK1, SPON1, PRUNE2, BPGM,
CA2, TRIB2, PKIG, CSRP2, MX1, CCL4, ITM2C, ECI2, FXYD3, RNASE1, ZNF395, CDC42, CHST2, GUCY1A1, PRDX2, KAT2B, ENPEP, ENO2, WT1, BCHE, TGFBI, TMEM100, STEAP1, ATP11B, TRIM2,
COLEC12, GPM6A, VAV3, TARP, NBL1, GNLY, AOC1, PTPRN2, TMEM158, IFI6, FXYD6, NDUFB7, BTG3, ACLY, ATF3, CA12, MXRA7, ZBTB20, HOXB7, TUBB2A, SPOCK2, AKR7A2, DHRS3, EIF5A, HMG20B,
TMSB15A, TOB1, EGR3, CXCL8, LINC00623, MYRF, MAFF, TYROBP, CDC45, XPNPEP1, ZIC1, IFI35, REG3A, RNF128, LEF1, TRPS1, SNX6, POLE2, CIRBP, HERC6, CAPRIN2, SYT1, PIN1, HEY1, AP3M2,
KLK11, GRIA2, TPSAB1, GALNT11, GJA1, PRF1, SLC44A4, DYNLT1, BHLHE41, CTSK, ADAMTS1, FAXDC2, SLC3A1, NR4A1, MMP1, DAD1, JUNB, ABHD2, DDX60, CYBA, GPR137B, H1-2, NPTX2, MAP4K4, COLGALT1,
UBE3C, PLGRKT, RGS4, GSDMB, NR4A2, CA9, AREG, NTS, NID2, EGR2, IFI44, MAOB, MARCHF2, PLP2, SGCB, ADA, ARID4A, TNFAIP6, INSM1, TBC1D31, TWF1, NDUFA9, COPS7A, SCG5, HERC5,
DPP4, R3HDM4, GYPC, NDUFB2, INHBA, IRF9, IFI27, NELL2, CXCR4, ABCG2, EHF, ASS1, NDRG1, LXN, ALAS2, MAF, LTBP1, GATM, SNAI2, IFIT1, TFRC, CHMP2A, LGALS4, STUB1, RRAS,
FEZ1, ISLR, SLC24A3, STAT4, CALD1, SCRG1, BAALC, FAM107A, ARAP2, AKR7A3, SERPINI1, C19orf53, SHFL, DRC9, BLVRB, VTCN1, CHI3L1, CAMK2N1, ARAF, IL10RA, PCOLCE, TMEM106C, GET3, PDIA3, MARCHF8,
XCL1, TPM2, PPIB, SNCA, H2BC12, PRKCA, KLRF1, CD1C, REEP1, SSX2IP, JAM3, DEGS1, OLIG2, PCK1, ENDOD1, AMZ2, DYNLRB1, TMPRSS2, RSAD2, PDE4B, CDC37, RFXANK, MEIS2, FGR, PIP4K2A,
SLC25A14, PDGFRA, EIF3G, PFDN5, GZMB, GPR183, AQP9, STON1, TSPAN13, TCF21, CD9, DUSP5, ATP6V1F, DUSP22, XAF1, MAP7, KLF9, EML1, ENC1, SLC48A1, FBXL12, SRC, COPZ1
